# CRCGN009_HEPG2_24H:G01

Organism: Homo sapiens
Source: Harmonizome dataset Carcinogenome Chemical Perturbation Carcinogenicity Signatures
Set type: small molecule perturbation
Association: gene-small molecule perturbation associations by differential expression of gene following small molecule perturbation
Measurement: gene expression by L1000 assay

mepyramine 39.6 um perturbation at 24 h in HEPG2 (Carcinogenome)

Increased expression (25):
CIAO3, RRS1, DYNLT3, SNAP25, LPAR2, STK10, UBQLN2, ADGRE5, MLLT11, P4HTM, PMM2, IKZF1, WDR7, BAX, LOC122526780, INPP4B, MAP7, HOXA10, TIMM22, LSR, GATA2, GMIP, NENF, CHN1, FRRS1L

Decreased expression (20):
- HERPUD1 (homocysteine inducible ER protein with ubiquitin like domain 1)
- ZNF586 (zinc finger protein 586)
- TSEN2 (tRNA splicing endonuclease subunit 2)
- PRPF4 (pre-mRNA splicing tri-snRNP complex factor PRPF4)
- OXA1L (OXA1L mitochondrial inner membrane insertase)
- PLEKHJ1 (pleckstrin homology domain containing J1)
- YTHDF1 (YTH N6-methyladenosine RNA binding protein F1)
- PKIG (cAMP-dependent protein kinase inhibitor gamma)
- PLK1 (polo like kinase 1)
- EGF (epidermal growth factor)
- LOC124907782 (dual specificity protein phosphatase 22)
- CNDP2 (carnosine dipeptidase 2)
- IARS2 (isoleucyl-tRNA synthetase 2, mitochondrial)
- TLR4 (toll like receptor 4)
- CPSF4 (cleavage and polyadenylation specific factor 4)
- ZMIZ1 (zinc finger MIZ-type containing 1)
- ILK (integrin linked kinase)
- MRPS16 (mitochondrial ribosomal protein S16)
- SHCBP1 (SHC binding and spindle associated 1)
- SEC22A (SEC22 homolog A, vesicle trafficking protein)
